Organism: Homo sapiens
Source: Harmonizome dataset CMAP Signatures of Differentially Expressed Genes for Small Molecules
Set type: small molecule perturbation
Association: gene-small molecule associations by differential expression of gene following small molecule perturbation
Measurement: gene expression by microarray

Increased expression (99):
- ABHD2 (abhydrolase domain containing 2, acylglycerol lipase)
- ADARB1 (adenosine deaminase RNA specific B1)
- ADGRL2 (adhesion G protein-coupled receptor L2)
- ALG12 (ALG12 alpha-1,6-mannosyltransferase)
- APOL6 (apolipoprotein L6)
- ARHGEF12 (Rho guanine nucleotide exchange factor 12)
- ARHGEF9 (Cdc42 guanine nucleotide exchange factor 9)
- ARMC8 (armadillo repeat containing 8)
- ATP1A3 (ATPase Na+/K+ transporting subunit alpha 3)
- BMP8A (bone morphogenetic protein 8a)
- C9orf40 (chromosome 9 open reading frame 40)
- CALD1 (caldesmon 1)
- CDH4 (cadherin 4)
- CDKN1C (cyclin dependent kinase inhibitor 1C)
- CLCN6 (Cl-/H+ antiporter 6)
- CLN6 (CLN6 transmembrane ER protein)
- CNTNAP2 (contactin associated protein 2)
- COL8A2 (collagen type VIII alpha 2 chain)
- CTIF (cap binding complex dependent translation initiation factor)
- CTNND2 (catenin delta 2)
- CUZD1 (CUB and zona pellucida like domains 1)
- DCTN1 (dynactin subunit 1)
- DCTN2 (dynactin subunit 2)
- DDN (dendrin)
- DEPTOR (DEP domain containing MTOR interacting protein)
- DMAC2 (distal membrane arm assembly component 2)
- EIF1 (eukaryotic translation initiation factor 1)
- EN1 (engrailed homeobox 1)
- ETV5 (ETS variant transcription factor 5)
- FH (fumarate hydratase)
- FOXP3 (forkhead box P3)
- GABRA1 (gamma-aminobutyric acid type A receptor subunit alpha1)
- GLS2 (glutaminase 2)
- GPC1 (glypican 1)
- GSK3A (glycogen synthase kinase 3 alpha)
- GTF2A1 (general transcription factor IIA subunit 1)
- ICOS (inducible T cell costimulator)
- IFT122 (intraflagellar transport 122)
- IKZF1 (IKAROS family zinc finger 1)
- IL15 (interleukin 15)
- INPP5B (inositol polyphosphate-5-phosphatase B)
- IVL (involucrin)
- KCNJ1 (potassium inwardly rectifying channel subfamily J member 1)
- KCTD13 (potassium channel tetramerization domain containing 13)
- KRT33A (keratin 33A)
- LAMC3 (laminin subunit gamma 3)
- LARP4B (La ribonucleoprotein 4B)
- LDB1 (LIM domain binding 1)
- LSM14B (LSM family member 14B)
- MAPRE2 (microtubule associated protein RP/EB family member 2)
- MED18 (mediator complex subunit 18)
- MUC5B (mucin 5B, oligomeric mucus/gel-forming)
- MVK (mevalonate kinase)
- MXD3 (MAX dimerization protein 3)
- MYH3 (myosin heavy chain 3)
- NEB (nebulin)
- NF1 (neurofibromin 1)
- NFKB2 (nuclear factor kappa B subunit 2)
- NPAS3 (neuronal PAS domain protein 3)
- NRXN3 (neurexin 3)
- NUS1P3 (NUS1 pseudogene 3)
- PAFAH2 (platelet activating factor acetylhydrolase 2)
- PDE4DIP (phosphodiesterase 4D interacting protein)
- PECAM1 (platelet and endothelial cell adhesion molecule 1)
- PHF7 (PHD finger protein 7)
- PLIN2 (perilipin 2)
- PMFBP1 (polyamine modulated factor 1 binding protein 1)
- PNMA2 (PNMA family member 2)
- PPP4R4 (protein phosphatase 4 regulatory subunit 4)
- PTEN (phosphatase and tensin homolog)
- RAB36 (RAB36, member RAS oncogene family)
- REC8 (REC8 meiotic cohesin complex component)
- RETREG1 (reticulophagy regulator 1)
- RGS12 (regulator of G protein signaling 12)
- RHOT2 (ras homolog family member T2)
- RMND5A (required for meiotic nuclear division 5 homolog A)
- RNF19B (ring finger protein 19B)
- RPL35A (ribosomal protein L35a)
- SARM1 (sterile alpha and TIR motif containing 1)
- SCN1B (sodium voltage-gated channel beta subunit 1)
- SEMA4G (semaphorin 4G)
- SGCD (sarcoglycan delta)
- SIRT6 (sirtuin 6)
- SLC25A21 (solute carrier family 25 member 21)
- SULT1B1 (sulfotransferase family 1B member 1)
- TBX2 (T-box transcription factor 2)
- TCP11 (t-complex 11)
- TMEM63A (transmembrane protein 63A)
- TNFRSF10B (TNF receptor superfamily member 10b)
- TNKS2 (tankyrase 2)
- TOP3A (DNA topoisomerase III alpha)
- TRD (T cell receptor delta locus)
- TTC38 (tetratricopeptide repeat domain 38)
- UBE4B (ubiquitination factor E4B)
- VNN2 (vanin 2)
- XRCC4 (X-ray repair cross complementing 4)
- ZKSCAN1 (zinc finger with KRAB and SCAN domains 1)
- ZNF174 (zinc finger protein 174)
- ZNF286A (zinc finger protein 286A)

Decreased expression (99):
- ADAM15 (ADAM metallopeptidase domain 15)
- ADGRG2 (adhesion G protein-coupled receptor G2)
- AEN (apoptosis enhancing nuclease)
- AKT1 (AKT serine/threonine kinase 1)
- ALS2CL (ALS2 C-terminal like)
- ANKZF1 (ankyrin repeat and zinc finger peptidyl tRNA hydrolase 1)
- ASCC2 (activating signal cointegrator 1 complex subunit 2)
- BAK1 (BCL2 antagonist/killer 1)
- BANK1 (B cell scaffold protein with ankyrin repeats 1)
- BATF3 (basic leucine zipper ATF-like transcription factor 3)
- C21orf91 (chromosome 21 open reading frame 91)
- CCDC106 (coiled-coil domain containing 106)
- CCNJ (cyclin J)
- CCNT1 (cyclin T1)
- CDH3 (cadherin 3)
- CHAC1 (ChaC glutathione specific gamma-glutamylcyclotransferase 1)
- CRELD1 (CRELD disulfide isomerase 1)
- CTC1 (CST telomere replication complex component 1)
- DCLRE1B (DNA cross-link repair 1B)
- DDX6 (DEAD-box helicase 6)
- DHX35 (DEAH-box helicase 35)
- EHD3 (EH domain containing 3)
- EPHA4 (EPH receptor A4)
- FAM86C1P (family with sequence similarity 86 member C1, pseudogene)
- FCGRT (Fc gamma receptor and transporter)
- FXYD3 (FXYD domain containing ion transport regulator 3)
- GRWD1 (glutamate rich WD repeat containing 1)
- GTPBP2 (GTP binding protein 2)
- GUCY1A1 (guanylate cyclase 1 soluble subunit alpha 1)
- H2AC14 (H2A clustered histone 14)
- HOXA4 (homeobox A4)
- HSPA2 (heat shock protein family A (Hsp70) member 2)
- IRF1 (interferon regulatory factor 1)
- IRF2 (interferon regulatory factor 2)
- IRF9 (interferon regulatory factor 9)
- JHY (junctional cadherin complex regulator)
- KATNIP (katanin interacting protein)
- LIMS2 (LIM zinc finger domain containing 2)
- LMNB1 (lamin B1)
- LPAR6 (lysophosphatidic acid receptor 6)
- LZTR1 (leucine zipper like post translational regulator 1)
- MAP3K2 (mitogen-activated protein kinase kinase kinase 2)
- MBTPS2 (membrane bound transcription factor peptidase, site 2)
- MCMBP (minichromosome maintenance complex binding protein)
- MCOLN1 (mucolipin TRP cation channel 1)
- MOGS (mannosyl-oligosaccharide glucosidase)
- MRPL41 (mitochondrial ribosomal protein L41)
- MT1M (metallothionein 1M)
- MYBL2 (MYB proto-oncogene like 2)
- MYO1E (myosin IE)
- NBAS (NBAS subunit of NRZ tethering complex)
- NRSN2 (neurensin 2)
- NRTN (neurturin)
- OR7E47P (olfactory receptor family 7 subfamily E member 47 pseudogene)
- OSTF1 (osteoclast stimulating factor 1)
- PALMD (palmdelphin)
- PC (pyruvate carboxylase)
- PHLDA3 (pleckstrin homology like domain family A member 3)
- PHLPP1 (PH domain and leucine rich repeat protein phosphatase 1)
- PILRB (paired immunoglobin like type 2 receptor beta)
- PKN1 (protein kinase N1)
- PLA2G4A (phospholipase A2 group IVA)
- PORCN (porcupine O-acyltransferase)
- PPM1H (protein phosphatase, Mg2+/Mn2+ dependent 1H)
- PPT2 (palmitoyl-protein thioesterase 2)
- PRAME (PRAME nuclear receptor transcriptional regulator)
- PRMT7 (protein arginine methyltransferase 7)
- PRR3 (proline rich 3)
- RASSF1 (Ras association domain family member 1)
- RGS17 (regulator of G protein signaling 17)
- RNPEPL1 (arginyl aminopeptidase like 1)
- S100A9 (S100 calcium binding protein A9)
- SH2D4A (SH2 domain containing 4A)
- SLC17A5 (solute carrier family 17 member 5)
- SLC35H1 (solute carrier family 35 member H1)
- SNAPC2 (small nuclear RNA activating complex polypeptide 2)
- SPAG4 (sperm associated antigen 4)
- STAG3 (STAG3 cohesin complex component)
- STIM1 (stromal interaction molecule 1)
- SUGCT (succinyl-CoA:glutarate-CoA transferase)
- TBX19 (T-box transcription factor 19)
- TDRD7 (tudor domain containing 7)
- THBS3 (thrombospondin 3)
- THOP1 (thimet oligopeptidase 1)
- TMEM132A (transmembrane protein 132A)
- TMEM209 (transmembrane protein 209)
- TMEM62 (transmembrane protein 62)
- TOE1 (target of EGR1, exonuclease)
- TRIP10 (thyroid hormone receptor interactor 10)
- TUBA3C (tubulin alpha 3c)
- TUBG2 (tubulin gamma 2)
- URM1 (ubiquitin related modifier 1)
- XPNPEP3 (X-prolyl aminopeptidase 3)
- XRCC1 (X-ray repair cross complementing 1)
- ZKSCAN3 (zinc finger with KRAB and SCAN domains 3)
- ZNF571 (zinc finger protein 571)
- ZNF675 (zinc finger protein 675)
- ZNF692 (zinc finger protein 692)
- ZNF862 (zinc finger protein 862)

Set: molsidomine-6325
